Organism: Mus musculus
Source: Enrichr library RNAseq Automatic GEO Signatures Mouse
Set type: genes differentially expressed between conditions of a GEO RNA-seq study

Up-regulated or higher (250):
Aamp, Aars1, Abhd14b, Acaca, Acad10, Accs, Aco1, Adcyap1r1, Adig, Agt, Alad, Alb, Aldh1l1, Aldh4a1, Aldh7a1, Apex1, Apoc1, Araf, Arsg, Asns, Atad3a, Atg16l1, Atp5f1c, Atraid, Bag4,
Bcat2, Bckdhb, Blcap, C6, Catsper2, Cdo1, Cfap410, Cfd, Chchd10, Clpp, Cnbp, Cnpy2, Coasy, Coq8a, Coq8b, Cp, Scp2, Cul7, Cyb5a, Cyp2e1, Dalrd3, Ddrgk1, Ddt, Dennd2d, Derl1,
Dgat1, Dhrs11, Dhrs7, Dmwd, Dnaja3, Dnajc4, Dpm1, Drap1, Dtd1, Dus2, Dusp18, Dxo, Ears2, Echdc2, Echdc3, Echs1, Eci3, Ehmt2, Eif4a2, Eml2, Enpep, Fads1, Fahd2a, Fbxl4, Fdft1,
Fgf2, Flad1, Fsaf1, Gas6, Gca, Gcdh, Gde1, Rgs16, Glul, Gm5617, Gpat3, Gpat4, Gpcpd1, Gpd2, Gpt2, Gpx3, Grina, Gsta3, Gsta4, Gstp1, Gstt3, Gtf2h3, Gucd1, Gsr, Ppox, Hint2,
Hint3, Hmgn2, Hnrnpa2b1, Hnrnph3, Hsd17b10, Hsd17b8, Hsd3b7, Hspa9, Igfbp7, Il18bp, Ilf2, Inca1, Irf2bp2, Irf7, Isca1, Isoc2a, Ivd, Kank1, Kctd6, Khk, Ldhb, Ldhd, Lman2l, Lrig1, Lrrc58,
Maip1, Maob, Map1lc3b, MARC2, Mccc1, Meis1, Met, Metap1, Mgst1, Mkrn2, Mlxipl, Mocs1, Morn4, Mpst, Mrpl9, Mrps18a, Mt1, Mtus1, Naprt, Nat8l, Ndufa10, Ndufs2, Nfia, Nmnat3, Nol6,
Nr1d1, Nrbp2, Nxpe5, Odf2l, Oscp1, Osgep, Pacsin3, Paox, Pard6g, Pdk2, Pex11a, Pex14, Pex3, Pex6, Pfkfb1, Phaf1, Phkg1, Phpt1, Phyhd1, Pigl, Pim3, Plppr3, Pnpo, Ppa1, Ppa2,
Prlr, Prtn3, Ptges, Pxmp2, Pygo1, Rad9b, Rars2, Rasa3, Rbm47, Retn, Rhbdd3, Rhbdl1, Rnf144b, Rnf185, Rprml, S100a1, Satb1, Sbsn, Sccpdh, Sdha, Septin6, Serhl, Serpina3n, Sfxn1, Sgta,
Shpk, Sidt2, Slc25a16, Slc25a28, Slc43a1, Slc5a6, Slc67a1, Slc7a6os, Sod1, Sqor, Sra1, Srebf1, St3gal4, Strip2, Suclg2, Sugct, Sult1a1, Surf1, Surf4, Syt14, Taf15, Tafa5, Tbc1d20, Tcf7l2, Thra,
Thumpd1, Timm21, Tmem134, Tmem220, Tmem53, Tmem87b, Trf, Trmu, Trub1, Tspo, Tst, Tvp23b, Twist2, Vamp2, Vegfa, Vmac, Wdr45, Whamm, Xpc, Zcchc24, Zfand1, Zfp326, Zfp956, Zkscan3

Down-regulated or lower (250):
2900026A02Rik, 5031439G07Rik, Abca7, Actn1, Adam10, Adcy3, Adcy7, Adgre5, Adra1a, Agap1, Agps, Aida, Akirin1, Akt3, Ank, Ankrd13a, Anxa1, Anxa11, Anxa2, Anxa5, Arhgap31, Arhgef2, Armcx3, Arpc2, Atp2c1,
Atp6v0a1, Axl, Bcat1, Bmp3, CAAA01147332.1, Cacna1a, Calm1, Capza1, Capza2, Ccdc3, Ccdc88a, Ccl11, Cd300lb, Cd34, Cd9, Cdkn1a, Ckap4, Clip2, Col16a1, Col5a2, Col6a3, Colgalt1, Cpa2, Cpt1a, Crtac1,
Crybg3, Ctsk, Cyfip1, Cyria, Dcbld2, Dchs1, Dennd5a, Disp1, Dnajc10, Dnm3, Dnmt3a, Dock2, Dock8, Dpep1, Dtx4, Duoxa1, Dusp3, Dynlt3, Edem1, Eid1, Eml1, Eng, Nbl1, Ephx1, Eri1,
Exoc6, Eya2, Fam13c, Fam20c, Fbln5, Fbn1, Flna, Frmd4a, Fstl1, Gas2l1, Gask1b, Gltp, Gm5627, Gpc1, Gpr155, Grap, Grk5, Gusb, Heatr5a, Hk1, Igfbp3, Il1rl1, Iqgap1, Itgax, Itgb1,
Itgb5, Itpkb, Itpripl2, Kcnj14, Kif21b, Kif3b, Klc1, Klf8, Knop1, Large1, Lctl, Limch1, Lipa, Lmcd1, Lrrfip1, Ltbp4, Lynx1, Man1a2, Man1b1, Map1a, Map3k11, Map4, Mapre1, Mapre2, Marveld1,
Mdfic, Mfap3l, Mical2, Mink1, Mmp12, Mrc2, Mtmr6, Mtpn, Myo10, Myo18a, Myo1e, Myof, Ncan, Ncoa7, Nedd4l, Niban1, Nin, Nipal3, Nptn, Ear2, Nucb2, Otud1, P2ry1, P4ha1, Pals2,
Pcolce, Pcolce2, Pdgfd, Pdgfrb, Pea15a, Pecam1, Pgm2l1, Phactr2, Pip5k1c, Pkn1, Plekha2, Plekhm3, Plod1, Plp2, Plpp1, Pls3, Plxnd1, Ppip5k2, Ppp2r5c, Ppp4r1, Prps2, Prss23, Cap1, Ptgfrn, Ptp4a2,
Ptpra, Ptprc, Ptpre, Rab43, Rabep1, Ramp2, Rap1gds1, Rasa1, Ret, Rhoc, Rnf150, Rtn4, S100a6, Cd36, Sdf2l1, Sema3g, Septin11, Septin7, Septin8, Sez6l, Slain2, Slc25a24, Slc36a4, Slc41a2, Slc4a2,
Slc5a7, Slc8a1, Slc9d1, Smc4, Smpdl3a, Smtn, Sparcl1, Spata6, Specc1, Sppl2a, Sptlc3, Add1, St8sia4, Stat6, Steap3, Stim2, Stk10, Rp2, Stk24, Stk4, Synpo2, Tagln2, Taok3, Tes, Tinagl1,
Tjp2, Tln1, Tmc6, Tmem165, Tmpo, Tnfaip1, Tns3, Tnxb, Tpm1, Tpst1, Tril, Trp53i11, Trpm4, Uhmk1, Unc79, Uvrag, Vim, Vopp1, Vwa5a, Wfs1, Wsb2, Zdhhc3, Zdhhc9, Zeb2, Zfyve28

Set: Adipocyte Acquires Fibroblast-Like Signature GSE142187 1
Study: GSE142187
